Gene list: CPC014 PC3 24H-isotretinoin-10.0
Species: Homo sapiens
Database: Enrichr library LINCS L1000 Chem Pert
Set type: genes differentially expressed after treatment with a drug or compound
Resource: https://clue.io/

Up-regulated or higher (84):
- ABCE1 (ATP binding cassette subfamily E member 1)
- ADCY9 (adenylate cyclase 9)
- AFAP1 (actin filament associated protein 1)
- AK2 (adenylate kinase 2)
- AKAP13 (A-kinase anchoring protein 13)
- ALDH9A1 (aldehyde dehydrogenase 9 family member A1)
- ALDOA (aldolase, fructose-bisphosphate A)
- ALPG (alkaline phosphatase, germ cell)
- AMDHD2 (amidohydrolase domain containing 2)
- ANK1 (ankyrin 1)
- APMAP (adipocyte plasma membrane associated protein)
- APOE (apolipoprotein E)
- ARIH1 (ariadne RBR E3 ubiquitin protein ligase 1)
- ATF1 (activating transcription factor 1)
- ATP6V0A1 (ATPase H+ transporting V0 subunit a1)
- ATXN2L (ataxin 2 like)
- BCL6 (BCL6 transcription repressor)
- BEX4 (brain expressed X-linked 4)
- BHLHE40 (basic helix-loop-helix family member e40)
- BRD3OS (BRD3 opposite strand)
- BTG3 (BTG anti-proliferation factor 3)
- CALD1 (caldesmon 1)
- CAPN10 (calpain 10)
- CAPRIN1 (cell cycle associated protein 1)
- CCND2 (cyclin D2)
- CDC14B (cell division cycle 14B)
- CEBPD (CCAAT enhancer binding protein delta)
- CLCN4 (Cl-/H+ antiporter 4)
- CLEC1B (C-type lectin domain family 1 member B)
- COX7A2 (cytochrome c oxidase subunit 7A2)
- CXCR5 (C-X-C motif chemokine receptor 5)
- CYP51A1 (cytochrome P450 family 51 subfamily A member 1)
- DCAF11 (DDB1 and CUL4 associated factor 11)
- DMWD (DM1 locus, WD repeat containing)
- DTNA (dystrobrevin alpha)
- DUSP22 (dual specificity phosphatase 22)
- EIF3A (eukaryotic translation initiation factor 3 subunit A)
- ENPP1 (ectonucleotide pyrophosphatase/phosphodiesterase 1)
- EPOR (erythropoietin receptor)
- EYA2 (EYA transcriptional coactivator and phosphatase 2)
- FUBP1 (far upstream element binding protein 1)
- FZD9 (frizzled class receptor 9)
- GRM4 (glutamate metabotropic receptor 4)
- H2BC8 (H2B clustered histone 8)
- HLA-DRA (major histocompatibility complex, class II, DR alpha)
- HNRNPA3 (heterogeneous nuclear ribonucleoprotein A3)
- HNRNPH3 (heterogeneous nuclear ribonucleoprotein H3)
- ID4 (inhibitor of DNA binding 4)
- IFT74 (intraflagellar transport 74)
- IL17RC (interleukin 17 receptor C)
- INF2 (inverted formin 2)
- IPO7 (importin 7)
- ITGA2B (integrin subunit alpha 2b)
- ITGB5 (integrin subunit beta 5)
- ITGB6 (integrin subunit beta 6)
- JAG2 (jagged canonical Notch ligand 2)
- KAT8 (lysine acetyltransferase 8)
- KCND2 (potassium voltage-gated channel subfamily D member 2)
- KDM4A (lysine demethylase 4A)
- KDR (kinase insert domain receptor)
- LIN7A (lin-7 cell polarity scaffold A)
- LMO4 (LIM domain only 4)
- LSM14A (LSM14A mRNA processing body assembly factor)
- MARS1 (methionyl-tRNA synthetase 1)
- NCK1 (NCK adaptor protein 1)
- NOS3 (nitric oxide synthase 3)
- NRG1 (neuregulin 1)
- NRP2 (neuropilin 2)
- OR10J1 (olfactory receptor family 10 subfamily J member 1)
- OR2B2 (olfactory receptor family 2 subfamily B member 2)
- PAX8 (paired box 8)
- PPP1R7 (protein phosphatase 1 regulatory subunit 7)
- PRDM5 (PR/SET domain 5)
- PRR14 (proline rich 14)
- PTPRO (protein tyrosine phosphatase receptor type O)
- QKI (QKI, KH domain containing RNA binding)
- RELB (RELB proto-oncogene, NF-kB subunit)
- RTN3 (reticulon 3)
- SULT1E1 (sulfotransferase family 1E member 1)
- TAX1BP1 (Tax1 binding protein 1)
- TBC1D1 (TBC1 domain family member 1)
- TCP11L1 (t-complex 11 like 1)
- TM4SF1 (transmembrane 4 L six family member 1)
- TMEM230 (transmembrane protein 230)

Down-regulated or lower (40):
- ACRV1 (acrosomal vesicle protein 1)
- ADCY2 (adenylate cyclase 2)
- AMT (aminomethyltransferase)
- AMZ2 (archaelysin family metallopeptidase 2)
- AP1M2 (adaptor related protein complex 1 subunit mu 2)
- AURKA (aurora kinase A)
- BABAM2 (BRISC and BRCA1 A complex member 2)
- BTC (betacellulin)
- CAPRIN2 (caprin family member 2)
- CEP135 (centrosomal protein 135)
- CHMP6 (charged multivesicular body protein 6)
- CNTNAP1 (contactin associated protein 1)
- COG7 (component of oligomeric golgi complex 7)
- DAXX (death domain associated protein)
- DEPDC5 (DEP domain containing 5, GATOR1 subcomplex subunit)
- DPY19L2P2 (DPY19L2 pseudogene 2)
- EED (embryonic ectoderm development)
- EPB41L1 (erythrocyte membrane protein band 4.1 like 1)
- ESRRA (estrogen related receptor alpha)
- ESS2 (ess-2 spliceosome associated protein)
- FERMT2 (FERM domain containing kindlin 2)
- FGFR2 (fibroblast growth factor receptor 2)
- GABRG2 (gamma-aminobutyric acid type A receptor subunit gamma2)
- GAP43 (growth associated protein 43)
- GOLGB1 (golgin B1)
- GPR65 (G protein-coupled receptor 65)
- GRID2 (glutamate ionotropic receptor delta type subunit 2)
- GRN (granulin precursor)
- HDGFL3 (HDGF like 3)
- HLA-B (major histocompatibility complex, class I, B)
- HROB (homologous recombination factor with OB-fold)
- JMJD6 (jumonji domain containing 6, arginine demethylase and lysine hydroxylase)
- KNOP1 (lysine rich nucleolar protein 1)
- MMP2 (matrix metallopeptidase 2)
- NTRK2 (neurotrophic receptor tyrosine kinase 2)
- RPN1 (ribophorin I)
- STAT5B (signal transducer and activator of transcription 5B)
- SZRD1 (SUZ RNA binding domain containing 1)
- TIMM17B (translocase of inner mitochondrial membrane 17B)
- ZC2HC1C (zinc finger C2HC-type containing 1C)
